FGFR3 knockdown 96h HEPG2
Homo sapiens, Enrichr library L1000 Kinase and GPCR Perturbations

Set type: genes differentially expressed after knockdown, knockout, mutation or overexpression of the named gene
Resource: https://clue.io/

Up-regulated or higher (300):
AAK1, ABCC5, ACADSB, ACOX1, ACOX3, ACTR8, ADAM22, ADAMTSL2, ADRA1A, ADRA1D, AFG2B, AHCYL2, APOE, ARL4D, ARMC9, ASTN1, ATF7, ATG4B, ATP4A, AVPR1A, B3GALNT1, B3GALT5, BACE2, BEGAIN, BTN2A2,
C1orf35, CACNA1G, CASP9, CCDC82, CDK10, CES1P1, CHRNB3, CHRNE, CHST8, CLEC4M, CLPX, CLSTN3, CNKSR1, COL4A4, CRTC1, CRYBA1, CTIF, CYP2C19, DAB1, DCTN1, DGAT1, DGKE, DHODH, DHRS12, DHX58,
DLG4, DRD3, DRD4, DYRK1B, EIF4ENIF1, ELF2, EPB41L1, ERC2-IT1, ESRRA, ESS2, ETV2, ETV3, EVX1, EZH1, FABP2, FAIM2, FAM106A, FAM110D, FAM224A, FARP2, FASTKD4, FBXO22, FBXO41, FBXW4P1, FCN2,
FGF21, FN3K, FOXD3, FOXL1, GCM1, GDF11, GLP2R, GOLGA1, GPC1, GPR135, GPR137, GPR157, GPR173, GPR25, GREM2, GRTP1, GUCY2D, HCG4, HDAC6, HDHD3, HERC2P3, HIPK3, HOXD9, HS3ST1, HSD17B14,
HTR7P1, IFNA2, IFNA6, IGFALS, IKZF1, ITPKC, IVD, JAK3, KANSL1L, KATNIP, KCND3, KCNQ1, KDM8, KIF16B, KIF17, KLHL12, KLHL29, KLHL35, KNL1, KRT19P2, L3MBTL1, LAMA1, LARP4B, LCOR, LFNG,
LHCGR, LILRA5, LINC00474, LINC01558, LOC100130741, LOC100506571, LOC399904, LOC441204, LPA, LPAL2, LPCAT3, LRIT1, LTB4R2, MAGI1, MAP1S, MAP3K13, MAPK8IP2, MAPKAPK5, MAPRE3, MCF2L, MED9, METTL2B, MIEF1, MIR600HG, MKRN3,
MLL4, MMP26, MPIG6B, MSX2, MTF1, MTHFSD, MUSK, MYO7A, MYOG, N4BP2L1, NAA40, NAG18, NECAP2, NEIL1, NEK1, NEUROG3, NIPAL3, NOS2, NR1I2, NRG2, NT5M, NTN3, OPLAH, OR7A17, OR7C1,
OVOL2, PAK1, PARP3, PAX4, PCNX1, PDCD6, PDPR, PDZD7, PITPNM3, PIWIL2, PLEKHG3, POLR2A, POU2F2, PPAN, PPP4R4, PPY2P, PRKD1, PRKN, PRLH, PRRG2, PRRG4, PSD4, PSMD10, RAB31, RAD17,
RANBP10, RAP1GAP2, RCC1L, RCVRN, REXO4, RFXAP, RGS7, RNF2, RNF40, RPL37, RPL7A, RRAGB, RUNX2, RXFP3, SARDH, SCRN3, SCTR, SDK2, SEC14L4, SEC22A, SEMA3D, SHANK2, SIX5, SLC12A9, SLC25A17,
SLC25A42, SLC26A6, SLC35H1, SLC6A5, SLC7A4, SLCO1A2, SMAD9, SMG6, SNRNP70, SOX15, SPATA6L, SPIDR, SPIN2A, SPOUT1, SPSB3, SRD5A3, SRRT, STYK1, SUPT7L, TAOK2, TAS2R16, TAS2R7, TBC1D13, TBKBP1, TBX4,
TCAF1, TFCP2, THRA, TK2, TKFC, TLR3, TMEM74B, TMOD2, TNR, TPRA1, TRAF2, TRAF6, TRAPPC4, TRIM62, TRPV1, TTBK2, TTC9, TTLL3, TTTY2, TUBBP5, UBC, ULK4, UNC93A, UPF1, URB1,
USP53, VENTXP1, VPS13B, VPS53, WDTC1, WNT1, WRNIP1, XCR1, ZBTB7A, ZFTRAF1, ZNF205-AS1, ZNF324, ZNF334, ZNF355P, ZNF442, ZNF460, ZNF484, ZNF550, ZNF576, ZNF609, ZNF613, ZNF614, ZNF696, ZNF771, ZNF780B

Down-regulated or lower (300):
ABCC2, ABRAXAS2, ACAA2, ACTN3, AGRP, ALOXE3, ANGPT4, ANKRD2, AP4S1, APC2, APOBEC2, ARHGAP15, ARR3, ARSB, ART1, ATAD5, ATP6V0A2, ATP8B2, B4GALT6, BCL9, BLOC1S1, BLTP3B, BMP3, BNIP1, BTBD7,
BTN2A3P, BTNL3, BUB1, CACNA1S, CACNB1, CAMK4, CANX, CASR, CAV3, CCDC87, CD58, CDC25C, CDC27, CDKL5, CEACAM3, CFAP70, CHAT, CHRM2, CHRNA2, CLCN4, CLDN9, CLIC4, CNGB3, CNR2, COA4,
COL8A1, COPE, COQ7, CRISP1, CSDE1, CST8, CTDP1, CUL1, CYB5R4, CYLC1, CYP2A7P1, CYP2U1, CZIB, DCAF1, DCLRE1B, DGCR11, DLGAP1, DNAJB12, DNAJC11, DSCC1, DTNB, DUT, E2F1, EDA2R, EDDM3A,
EDRF1, EEF1AKMT3, EMC1, ENTPD2, ERCC8, ETFB, EXOC6B, F2RL2, FAM204A, FAM66D, FASTK, FBP2, FBXO40, FGF18, FGF6, FHL3, FIRRM, FKBP14, FOXP3, FSHR, FUBP1, GAB1, GABPB1, GABRR2, GCNT4,
GDAP2, GDF5, GEMIN2, GJA8, GLRX3, GML, GPR15, GPR31, GPR37L1, GPR45, GRIK5, GRM1, GSTT4, GTSE1, GUCA1B, GUCY1B2, H2BC15, H4C1, HFE, HIF1A, HIVEP3, HJURP, HMGB1, HNF4A, HPSE2,
HTR1B, HTR3B, HTR5A, HTR6, IBA57, IDI2-AS1, IFT122, IGHG1, IL12RB1, IL1RAPL2, INCENP, IQSEC3, ITPK1, KAT8, KIAA1654, KIR2DL1, KIR2DL2, KIR2DL5A, KIR2DS1, KIR2DS5, KLHL25, KRI1, KRT35, KRT85, LILRB3,
LILRP2, LINC01565, LINC01587, LOC100507424, LOC100507630, LRRC37BP1, LSM14A, LYZL6, MBD1, MBTPS2, MCM3AP, MCMBP, MEPE, MGAT5, MKRN7P, MOGAT2, MRPL57, MTHFR, MTMR8, MTNR1B, MYBPC3, MYCNOS, MYF6, MYH1, MYOZ3,
NCAPG, NCAPH2, NCR1, NDC1, NDUFAF5, NEDD4, NEUROD4, NPY6RP, NUP205, ODAD2, ONECUT2, OR10C1, OR2F1, OSM, P2RX2, PACC1, PCDHA2, PCDHB11, PCDHB12, PDE6A, PDE8A, PDHA2, PDIA4, PGLYRP1, PGM5,
PHF7, PHTF2, PIGO, PKD1L1-AS1, PKD2L1, PKDREJ, PKMYT1, PLAA, PLAAT2, POLG, POLR1F, POM121L2, POPDC2, POU3F2, POU3F4, POU6F1, PPP1R3A, PRR3, PSMC1, PTPN12, PYHIN1, QPCTL, QSER1, RAB5A, RALGAPA1,
RBP3, RECQL5, REM1, RFWD3, RFX3, RGS10, RGSL1, RHBG, RHEB, RHO, RHOT1, RNF122, RPL15, RPL21, RPL32, RPLP0, RPS6KA6, RPSA, RRBP1, RREB1, RRP1, RSBN1, S100A4, SCAND2P, SCN4A,
SDAD1, SEL1L, SELENOF, SGCD, SGF29, SGK2, SLC12A4, SLC19A4P, SLC33A1, SLC38A2, SLC5A2, SLC66A3, SPMAP2, SRPK1, SRSF10, SSTR5, SSX7, ST7L, STAG1, TAPBP, TBC1D29P, TBX19, TEDAR, TEX13A, THAP3,
THOC1, TIAL1, TIMM50, TMED10, TMED5, TNFRSF10D, TNP1, TPRKB, TPSG1, TRD, TRDN, TRIM10, TRIM31, TRMO, TUBB7P, UCP3, USP16, USP39, VPS33A, YBX2, ZEB1, ZNF236, ZNF280B, ZNF79, ZNRF4
